Set: Larotrectinib sulfate_NCI-H2030
Species: Homo sapiens
Database: Harmonizome dataset Tahoe Therapeutics Tahoe 100M Perturbation Atlas
Description: Larotrectinib sulfate perturbation in NCI-H2030 cell line (Tahoe Therapeutics)
Set type: drug perturbation
Association: gene-drug perturbation associations by differential expression of gene following drug perturbation
Measurement: gene expression by RNA-seq

Increased expression (100):
PDE4D, AKAP12, GRAMD1B, PM20D1, PPP3CA, DYNC1H1, HSPA8, VIM, WWOX, THSD4, HNRNPA1, MYH9, NPM1, HNRNPA2B1, ERRFI1, ITGA2, PLOD2, HSP90AB1, CYP24A1, SPTBN1, TFPI, TFPI2, AHNAK, IGF1R, IMMP2L,
NR4A2, ITGB1, NTN4, SMAD3, RPL4, RPS3, FAM107B, KIAA0319, ASPH, PITPNC1, HNRNPH1, ELL2, PPP1R15A, DGKD, BMP6, NAP1L1, TM4SF1, CFLAR, RB1CC1, DOCK5, EDIL3, RPS2, RPL19, ATP11A, PLEC,
EEF1G, FHIT, LRMDA, BNIP3L, DOCK4, DCBLD2, FMNL2, LANCL1, MCL1, HNRNPU, SEMA3C, DDAH1, MYOF, ETS1, LAMB1, EIF3A, CRIM1, TBC1D8, SERINC1, SET, DNAJC5, HMOX1, DST, PFKP, RPL14,
TPM3, KDM3A, PTMA, SOD2, H1-2, RPL7, CALM2, MACF1, SEPTIN10, MYL6, RPL26, CANX, APLP2, TRIO, GAN, LGALS12, ZFAND6, TAF15, KLF6, CSGALNACT1, ITGB5, RPS8, CAMTA1, H1-4, STAT1

Decreased expression (100):
GAPDH, IGF2, HSP90AA1, TMSB10, POTEF, MKLN1, ARIH1, P4HB, CITED2, PTK2, FTL, ZNF207, HNRNPC, ERO1A, S100A6, PKM, DENND4A, NOP58, PFN1, FGB, GLG1, CNOT1, HDAC9, IGFBP3, ASH1L,
ERBIN, DSCAM, TBL1XR1, COPA, RBPJ, RPS4Y1, KMT2E, INO80, SIPA1L1, HMGA1, SIK3, BIRC6, IGFBP4, KHDC4, SEC31A, ANKHD1, KDM2A, NFAT5, ACACA, FTH1, SRP54, SPDYA, FBXO11, GPRC5A, COG5,
ATP5F1B, MAP1LC3B, USP34, RHOA, AP1G1, MTHFD1L, WIPF2, ACTG1, RBM25, HLA-B, RAB7A, LDHA, PARD3, GNB1, PSMD14, AK1, FOSB, UTRN, NF1, HLA-A, POLR2A, TAGLN2, ASCC3, ARF4, MARK3,
MAP3K5, RAB1A, RBM39, STRN3, PTGES2, PUM1, CSNK1A1, VDAC1, TMEM87A, MAP4K5, NAA15, NUP58, BTBD7, IST1, MTF2, PABPC1, CDKAL1, FOCAD, BZW2, XRCC5, SBNO1, CHD9, MYADM, ENO1, PSME4
